Organism: Homo sapiens
Source: Harmonizome dataset CMAP Signatures of Differentially Expressed Genes for Small Molecules
Set type: small molecule perturbation
Association: gene-small molecule associations by differential expression of gene following small molecule perturbation
Measurement: gene expression by microarray

Increased expression (98):
AP3B1, TUBGCP3, TRIM25, MAP3K13, UBOX5, ERLIN1, ARTN, ATM, B3GNT2, HERC3, BAX, CCDC88A, BUB1, PTGES, RDX, MAT2A, MAP2K6, NIPAL3, ARHGAP10, TWF1, LYPD3, MBTPS2, MPDZ, HNMT, FBN1,
KRIT1, HOXD1, DZIP3, PECAM1, AKTIP, HDGFL3, PCDH1, KRT33A, SOS2, ATP6V1C1, PICALM, RNF216, C2orf68, SS18, TAF9B, CDKN2D, RRN3P1, DBF4B, C6orf62, GPR3, PLAAT4, PDE4DIP, MCC, SLC43A1, MET,
ARPP19, MED16, SETD1A, MVK, LPAR6, PASK, DCUN1D4, VEGFA, SLC20A2, SLC16A3, MCM4, GUSBP3, SLC39A9, GSR, LYST, FOXN3, FCF1, FSCN1, GABPA, PAFAH2, GOLGA8B, NSD2, ELF2, PCLO, CLDN8,
N4BP2L2, LMAN1, MED14, KMT5A, ASPH, JAK2, PLEKHO1, FHL1, PTBP3, TCF3, RRM1, USP24, GM2A, FOXO1, SH3TC2, PEX1, INO80B, RPL10, TIMM17A, IFIT3, TUBA3C, GJC1, TTC33

Decreased expression (98):
CAPN5 HDHD3 RNF121 ZNF701 ROGDI SYT17 FAM53B ALG12 MOB3B HPS6 NDRG4 ERCC8 STX1A APBB1 PLEKHF1 MRPL52 PIM1 ZSCAN16 CEP170B POLH SCML2 DCLRE1B ZNF8 RIGI TMEM131L
SLC25A28 MOGS RNF31 METTL25B FRAT1 PTGER2 PIGA CHAC1 ZBTB22 CCDC25 CHST2 CLCN2 DAPP1 INPP5E PGAP6 ZMAT5 ADGRF1 TNNI3 LIMS2 SLC25A23 CMKLR2 PPBP MT1HL1 CTSF KIFC3
PTPN13 CCDC85C VWA1 MCMBP ETV4 FLJ22184 NSMF HDAC5 SPATA2L CLN6 HDAC3 SPSB1 TRPV1 MYO1D SETD1B C6orf47 ZCCHC10 MNX1 MAST3 DCLRE1A SEC61A2 IFI6 ZNF324 ST3GAL5 SUZ12P1
ISL1 SAMD9 SCARA3 KIF16B STAC TNFRSF14 NRTN TGFB3 PTTG3P RPAP1 ZBTB48 COQ4 CTSK BICRA ACTR3B PLSCR4 CTNNBL1 CARD8 MAGEA3 SHROOM2 ZNF747 VPS35L CYP1A1

Gene set: sulfadiazine-1810
